Set: CPC006 HT29 6H-r406-10.0
Species: Homo sapiens
Database: Enrichr library LINCS L1000 Chem Pert
Set type: genes differentially expressed after treatment with a drug or compound
Resource: https://clue.io/

Up-regulated or higher (25):
- CLEC4A (C-type lectin domain family 4 member A)
- CD81 (CD81 molecule)
- EFCAB14 (EF-hand calcium binding domain 14)
- BCL6 (BCL6 transcription repressor)
- C2CD2L (C2CD2 like)
- IDUA (alpha-L-iduronidase)
- PLXDC1 (plexin domain containing 1)
- ANKRD12 (ankyrin repeat domain 12)
- GPER1 (G protein-coupled estrogen receptor 1)
- CAPN1 (calpain 1)
- CCNA2 (cyclin A2)
- EP300 (EP300 lysine acetyltransferase)
- EBP (EBP cholestenol delta-isomerase)
- EDAR (ectodysplasin A receptor)
- BNC2 (basonuclin zinc finger protein 2)
- PLXNA1 (plexin A1)
- COX7B (cytochrome c oxidase subunit 7B)
- WIPI1 (WD repeat domain, phosphoinositide interacting 1)
- CRYZ (crystallin zeta)
- EI24 (EI24 autophagy associated transmembrane protein)
- OXCT1 (3-oxoacid CoA-transferase 1)
- PIK3R3 (phosphoinositide-3-kinase regulatory subunit 3)
- CLN3 (CLN3 lysosomal/endosomal transmembrane protein, battenin)
- ULK2 (unc-51 like autophagy activating kinase 2)
- DYNC1LI2 (dynein cytoplasmic 1 light intermediate chain 2)

Down-regulated or lower (40):
- SMNDC1 (survival motor neuron domain containing 1)
- TNIP1 (TNFAIP3 interacting protein 1)
- DPP6 (dipeptidyl peptidase like 6)
- EDA (ectodysplasin A)
- FAM153A (family with sequence similarity 153 member A)
- ANKEF1 (ankyrin repeat and EF-hand domain containing 1)
- CYP4A11 (cytochrome P450 family 4 subfamily A member 11)
- AIP (AHR interacting HSP90 co-chaperone)
- CTBP2 (C-terminal binding protein 2)
- ATP2B1 (ATPase plasma membrane Ca2+ transporting 1)
- NCK2 (NCK adaptor protein 2)
- DSG2 (desmoglein 2)
- APOE (apolipoprotein E)
- TCERG1 (transcription elongation regulator 1)
- GABRE (gamma-aminobutyric acid type A receptor subunit epsilon)
- ABHD2 (abhydrolase domain containing 2, acylglycerol lipase)
- RBKS (ribokinase)
- FKBP4 (FKBP prolyl isomerase 4)
- NAXD (NAD(P)HX dehydratase)
- FAM149B1 (family with sequence similarity 149 member B1)
- GAD1 (glutamate decarboxylase 1)
- CEP290 (centrosomal protein 290)
- AKR1B1 (aldo-keto reductase family 1 member B)
- FTCD (formimidoyltransferase cyclodeaminase)
- TCF12 (transcription factor 12)
- NOS3 (nitric oxide synthase 3)
- GBP1 (guanylate binding protein 1)
- SH3BP5 (SH3 domain binding protein 5)
- PRPF18 (pre-mRNA processing factor 18)
- FGF5 (fibroblast growth factor 5)
- DICER1 (dicer 1, ribonuclease III)
- CDC40 (cell division cycle 40)
- HLA-DMA (major histocompatibility complex, class II, DM alpha)
- LINC01565 (long independently transcribed non-coding RNA 1565)
- AMACR (alpha-methylacyl-CoA racemase)
- ARFGAP1 (ARF GTPase activating protein 1)
- HADHA (hydroxyacyl-CoA dehydrogenase trifunctional multienzyme complex subunit alpha)
- AGFG2 (ArfGAP with FG repeats 2)
- HNRNPAB (heterogeneous nuclear ribonucleoprotein A/B)
- RXYLT1 (ribitol xylosyltransferase 1)
